# EGR1

Organism: Homo sapiens
Source: Harmonizome dataset LINCS L1000 CMAP CRISPR Knockout Consensus Signatures
Set type: gene perturbation
Association: gene-gene associations by differential expression of gene A following perturbation of gene B
Measurement: gene expression by L1000 assay

early growth response 1. The protein encoded by this gene belongs to the EGR family of C2H2-type zinc-finger proteins. It is a nuclear protein and functions as a transcriptional regulator. The products of target genes it activates are required for differentitation and mitogenesis. Studies suggest this is a cancer suppressor gene. [provided by RefSeq, Dec 2014] (NCBI Entrez Gene Database, 1958)

Increased expression (249):
PHLDA1, PLK2, SERPINA1, DKK1, POSTN, RGS4, TMEM176B, HSPA2, HSPA1A, BAMBI, AREG, CDH1, SAT1, MAFB, LSM5, PLIN2, KRT19, DLK1, MEG3, C1QB, TTC39A, NUTF2, CD163, RRAGA, CPM,
C1QA, CA12, DST, GRIA2, RND3, NEFM, P2RX5, ALDH1A1, HOXB6, TAGLN, LTF, NUPR1, HSPH1, VSIG4, BTG2, LGALS3, MICAL2, MPPED2, BCAS1, ZNF395, TPPP3, CHI3L2, GLUL, VEGFA, SNAP25,
CAPN3, TCTA, SLC31A2, HNMT, PLAAT4, LGALS3BP, PTP4A1, NAT1, TENT5C, BEX1, MS4A4A, RFTN1, LUM, XPNPEP1, ASPN, SERPINA5, CXCL13, MTUS1, EPCAM, GALNT3, ELOVL1, SNAI2, TBC1D9, HEY1, SPR,
COQ8A, ENC1, DNM1L, DCN, RBM34, GATA6, IFI6, SMURF2, CCL20, VAV3, SMS, SLC39A6, ZNF652, MFAP3L, TSPAN8, WIF1, ADGRF5, H2BC5, MAPK13, ZNF91, TBX2, CNTN1, FRMD4B, PPM1H, HSBP1,
LAMB1, ZBTB38, PHLDA2, CTSB, SCGB2A1, GATA3, MGP, PUDP, KIF1A, FBN2, CAPG, CD14, CTTN, CGRRF1, FXYD3, PLXNC1, CYP1B1, CHGB, CYBB, STMN2, CKS2, ABCA1, GPRC5A, KRT18, SLN,
PRNP, TNFAIP3, CD44, ZFP36, RCAN2, ABCA8, C3AR1, GPX2, TMEM176A, GLIPR1, SOX9, ARHGDIB, SLC19A2, THBS1, MET, MAF, MDM2, EFHD1, SLC35D2, KCTD12, SLC2A6, FTH1, FILIP1L, ARHGAP29, MORC4,
NEFH, ADCY1, HSPB8, SPARCL1, A2M, ENPP1, RTN2, CACYBP, SERPINA3, SFRP4, GPR137B, IFRD1, SMAD7, RGS1, KRT20, CILP, AGT, ZDHHC7, RGS5, CLIC3, IGF2BP3, COL5A2, METRN, FIS1, ZKSCAN1,
GCH1, PLOD2, TIGAR, CPB1, IRS1, TPD52, SHTN1, ACP5, OLFM1, FAIM2, FRS2, MMP1, ARPC3, FKBP14, SIDT2, CASP2, STC2, ARHGEF3, RAI14, PIEZO2, CSRP1, RNASET2, ADAP2, NEU1, NAV3,
NUDT4, SEPTIN4, LPAR1, MAP1B, PDK3, S100A4, ARL6IP5, SYNE1, DKFZP586I1420, ATP6V0E2, ARPC1B, KCNE4, ASAP2, SELENOT, IER5, LXN, AVIL, PCYOX1, TMBIM1, ITGAM, CDV3, SAMD4A, AMIGO2, ELF5, EDNRA,
MAG, PLPP2, MBL2, LRRFIP1, PALLD, C3orf52, KLF4, MKNK2, PDZD8, PMP2, TIMM17B, HSPA5, ANKRD11, PLXNA2, SUCO, COG7, H1-2, PLEKHB2, PCSK1, RTCA, PIR, SERPINE2, COA3, CTSH

Decreased expression (249):
S100A8, TUBB6, LCN2, S100A9, FST, PDZK1IP1, S100A2, PPL, FHL1, KIF20A, S100A7, CLC, CXADR, NMU, AK4, KRT1, TM4SF1, NUSAP1, SERPINB4, HMGCS1, JCHAIN, DHCR24, S100A12, AQP3, HNRNPA0,
SLC1A1, SERPINB3, SDC2, HMG20B, SPINK5, CCNF, TFAP2C, TPSAB1, SPON1, DBN1, KRT6A, CALML3, SOCS2, PXDN, LMNB1, BAX, NETO2, GARS1, SPTSSA, TMPRSS4, TNC, RNF130, CSGALNACT1, TMED9, ACADM,
DLST, HMMR, TMSB15A, RIPK4, RRS1, PDLIM4, SPRR1B, TLE4, DCK, PLCB1, ACP3, ORC1, LY75, DUOX2, ID4, KRT6B, PRG2, ASS1, DDR2, FCER1A, TCF4, ELANE, AZU1, RNPS1, CXCL1,
KLK10, GAPDH, SLC25A14, PPP3CA, CLTB, CHRDL1, YBX3, KLK8, SSBP3, KRT13, CBS, LMAN2, NEAT1, CRIP2, KLK7, TNIP1, GREM1, RAB13, H1-0, CYB5A, SERPINB2, CD40, GNG11, HIGD2A, CXCL6,
DPYSL3, C1orf115, AKR1B10, GSTZ1, CXCL5, HSP90B2P, CHI3L1, RAD51AP1, PRTN3, LY6D, CST6, NDFIP1, HLTF, FASN, OLFM4, BTG3, FADS1, KLK11, IFI44, RBPMS, FAM117A, GABRP, HS2ST1, FGFBP1, CHEK1,
CEP57, FKBP11, U2AF1, PROM1, LEPR, FABP6, TLCD3A, MS4A3, HNRNPAB, PIK3CD, TYRP1, CXCL8, SLC22A4, AKAP8, MAT2B, CNOT8, DIAPH1, MFHAS1, BID, RPS6KA2, PER3, CD200, TM4SF20, CLINT1, ADAM10,
CD36, RBM8A, MST1, NHP2, AKR7A3, CANX, MME, YWHAE, SPRR1A, MAPKAPK2, IL1RN, HLA-DPA1, KRT15, PRKAR2B, EAPP, DUSP22, CPA3, GDPD5, WDTC1, IMPA2, EMP2, ALDH5A1, KLK5, PHB2, NMT2,
HLA-C, LCP1, KRT5, HYOU1, PCMTD2, CIT, TNFAIP2, AKR7A2, STAT3, BASP1, MMRN1, CAMP, SLIT1, SSBP2, LINC00623, BAG1, IRAK3, MPO, PI3, GPC4, EPHB6, MGAT4B, ATP2B4, BEX3, TNFAIP8,
NXN, FBXW11, SC5D, ASF1B, FEZ1, CYP4F3, FAF2, NRGN, DNMT3A, PSIP1, CSTA, SYNE2, CCDC47, LY6E, COL7A1, RCAN1, TMEM45A, NFE2L2, ECI1, MICALL1, MSMO1, NOP16, CDC23, ALDH3B2, APOA1,
ETF1, RRM2, MNDA, CD8A, NPM1, NDUFV1, RPS14P3, HDC, PLK1, TCEAL9, SHB, EIF3K, VPS72, ALDH3A2, ADAMTS3, DSG1, ACP6, BRD4, CSRP3, GALNT14, UBR7, SLC25A1, ACSL4, LORICRIN

Link: https://ncbi.nlm.nih.gov/gene/1958
